Gene list: CPC006 HT115 6H-quinacrine dihydrochloride dihydrate-10.0
Species: Homo sapiens
Database: Enrichr library LINCS L1000 Chem Pert
Set type: genes differentially expressed after treatment with a drug or compound
Resource: https://clue.io/

Up-regulated or higher (84):
CGA, IL27RA, NPTN, IDH3A, HBS1L, PRPF18, PAH, KARS1, DBH, ALDH1A3, ITGB5, LAMP2, IGFALS, GRB7, NPHS1, CCT8L2, CDK10, PSME3IP1, H2BC5, CNOT8, NAV2, ZNF407, PPFIBP2, MEAK7, CCZ1,
DNAJC6, IFI44L, KNL1, BTD, JAG2, LIMCH1, COCH, MSX1, MFNG, UCP3, IER3IP1, OAZ2, CCL17, ITGA2, ECEL1, MPP3, CDKL3, PTMA, LAMB1, IL22RA1, NRIP3, RELB, ID3, TCTN1, BBS4,
RBCK1, MTMR7, PPIA, HUS1, C5, P2RY2, BCL6, PTGES, ID4, ATXN2L, HNRNPA3, CCDC81, CEP72, RGS9, BCLAF1, AGPAT1, GP9, APLNR, CILP, XK, GJB3, JUN, KCND3, TAFAZZIN, CDC14A,
NRXN2, ABCC3, CCND2, ATG12, ALG12, ATP6V0A1, GABPB1, P2RY14, ATG4A

Down-regulated or lower (136):
- HTR5A (5-hydroxytryptamine receptor 5A)
- ALDH3B2 (aldehyde dehydrogenase 3 family member B2)
- CCL5 (C-C motif chemokine ligand 5)
- RGS5 (regulator of G protein signaling 5)
- EGFR (epidermal growth factor receptor)
- AMDHD2 (amidohydrolase domain containing 2)
- ANKRD36BP2 (ankyrin repeat domain 36B pseudogene 2)
- EMC7 (ER membrane protein complex subunit 7)
- BCR (BCR activator of RhoGEF and GTPase)
- PNLIPRP2 (pancreatic lipase related protein 2 (gene/pseudogene))
- SPEN (spen family transcriptional repressor)
- GTF2E2 (general transcription factor IIE subunit 2)
- FN1 (fibronectin 1)
- COPZ2 (coat protein complex I subunit zeta 2)
- PWP1 (PWP1 homolog, endonuclein)
- MROH9 (maestro heat like repeat family member 9)
- ICAM3 (intercellular adhesion molecule 3)
- FOXG1 (forkhead box G1)
- CREBL2 (cAMP responsive element binding protein like 2)
- C1orf35 (chromosome 1 open reading frame 35)
- ATG9A (autophagy related 9A)
- GFI1B (growth factor independent 1B transcriptional repressor)
- FBXL12 (F-box and leucine rich repeat protein 12)
- PLXNA1 (plexin A1)
- MELK (maternal embryonic leucine zipper kinase)
- ZNF586 (zinc finger protein 586)
- PPIL2 (peptidylprolyl isomerase like 2)
- AHNAK (AHNAK nucleoprotein)
- CENPC (centromere protein C)
- HFE (homeostatic iron regulator)
- APEH (acylaminoacyl-peptide hydrolase)
- SMNDC1 (survival motor neuron domain containing 1)
- DCP1A (decapping mRNA 1A)
- CCND3 (cyclin D3)
- BMAL1 (basic helix-loop-helix ARNT like 1)
- CYLD (CYLD lysine 63 deubiquitinase)
- KIF14 (kinesin family member 14)
- EML3 (EMAP like 3)
- CCDC40 (coiled-coil domain 40 molecular ruler complex subunit)
- CASP10 (caspase 10)
- HESX1 (HESX homeobox 1)
- CCDC85C (coiled-coil domain containing 85C)
- GTF3C5 (general transcription factor IIIC subunit 5)
- BSPRY (B-box and SPRY domain containing)
- DCAF8 (DDB1 and CUL4 associated factor 8)
- NRAS (NRAS proto-oncogene, GTPase)
- CTSD (cathepsin D)
- EHMT1 (euchromatic histone lysine methyltransferase 1)
- DCAF7 (DDB1 and CUL4 associated factor 7)
- EPS8 (EGFR pathway substrate 8, signaling adaptor)
- ATXN7L1 (ataxin 7 like 1)
- AURKA (aurora kinase A)
- AKR1C1 (aldo-keto reductase family 1 member C1)
- PMP22 (peripheral myelin protein 22)
- BNIP3L (BCL2 interacting protein 3 like)
- STUB1 (STIP1 homology and U-box containing protein 1)
- PSMD10 (proteasome 26S subunit, non-ATPase 10)
- ARPP19 (cAMP regulated phosphoprotein 19)
- GOSR1 (golgi SNAP receptor complex member 1)
- ADH5 (alcohol dehydrogenase 5 (class III), chi polypeptide)
- OXA1L (OXA1L mitochondrial inner membrane insertase)
- CUL4B (cullin 4B)
- CHTOP (chromatin target of PRMT1)
- HLF (HLF transcription factor, PAR bZIP family member)
- CREB3L1 (cAMP responsive element binding protein 3 like 1)
- ARHGAP25 (Rho GTPase activating protein 25)
- APBA1 (amyloid beta precursor protein binding family A member 1)
- SESN1 (sestrin 1)
- ALX3 (ALX homeobox 3)
- AP1M2 (adaptor related protein complex 1 subunit mu 2)
- CORO1A (coronin 1A)
- ARPC2 (actin related protein 2/3 complex subunit 2)
- CACNA1I (calcium voltage-gated channel subunit alpha1 I)
- ARID5B (AT-rich interaction domain 5B)
- CFAP68 (cilia and flagella associated protein 68)
- CD86 (CD86 molecule)
- ADAMTS7 (ADAM metallopeptidase with thrombospondin type 1 motif 7)
- DPM3 (dolichyl-phosphate mannosyltransferase subunit 3, regulatory)
- IGHM (immunoglobulin heavy constant mu)
- FAM149B1 (family with sequence similarity 149 member B1)
- CACNB1 (calcium voltage-gated channel auxiliary subunit beta 1)
- ASIC2 (acid sensing ion channel subunit 2)
- VPS26C (VPS26 endosomal protein sorting factor C)
- RFC2 (replication factor C subunit 2)
- CCDC33 (coiled-coil domain containing 33)
- CALU (calumenin)
- KLHL21 (kelch like family member 21)
- CADM4 (cell adhesion molecule 4)
- CIB2 (calcium and integrin binding family member 2)
- RAD51C (RAD51 paralog C)
- DHRS2 (dehydrogenase/reductase 2)
- DPYSL3 (dihydropyrimidinase like 3)
- DEPDC1 (DEP domain containing 1)
- FOXC2 (forkhead box C2)
- CHI3L1 (chitinase 3 like 1)
- SH3BP5 (SH3 domain binding protein 5)
- JPT2 (Jupiter microtubule associated homolog 2)
- CDKL5 (cyclin dependent kinase like 5)
- BLOC1S1 (biogenesis of lysosomal organelles complex 1 subunit 1)
- DPF2 (double PHD fingers 2)
- COPB2 (coat protein complex I subunit beta 2)
- ABCA5 (ATP binding cassette subfamily A member 5)
- BTG3 (BTG anti-proliferation factor 3)
- CLDN7 (claudin 7)
- PHGDH (phosphoglycerate dehydrogenase)
- ABHD2 (abhydrolase domain containing 2, acylglycerol lipase)
- RAC2 (Rac family small GTPase 2)
- SGCB (sarcoglycan beta)
- AQP1 (aquaporin 1 (Colton blood group))
- CRB1 (crumbs cell polarity complex component 1)
- AMACR (alpha-methylacyl-CoA racemase)
- CREBBP (CREB binding lysine acetyltransferase)
- FKBP4 (FKBP prolyl isomerase 4)
- CCN2 (cellular communication network factor 2)
- DICER1 (dicer 1, ribonuclease III)
- HEMK1 (HemK methyltransferase 1, mitochondrial release factors N(5)-glutamine)
- ENOPH1 (enolase-phosphatase 1)
- BHLHE40 (basic helix-loop-helix family member e40)
- GOLGB1 (golgin B1)
- HLTF (helicase like transcription factor)
- PHKB (phosphorylase kinase regulatory subunit beta)
- ERVMER34-1 (endogenous retrovirus group MER34 member 1, envelope)
- TMEM97 (transmembrane protein 97)
- HNRNPH2 (heterogeneous nuclear ribonucleoprotein H2)
- DNAL4 (dynein axonemal light chain 4)
- CA4 (carbonic anhydrase 4)
- CCR9 (C-C motif chemokine receptor 9)
- HDAC6 (histone deacetylase 6)
- MYDGF (myeloid derived growth factor)
- CTF1 (cardiotrophin 1)
- ABCA6 (ATP binding cassette subfamily A member 6)
- CARMIL1 (capping protein regulator and myosin 1 linker 1)
- MNAT1 (MNAT1 component of CDK activating kinase)
- HSPH1 (heat shock protein family H (Hsp110) member 1)
- CEP85 (centrosomal protein 85)
- EHD1 (EH domain containing 1)
